Indinavir
Homo sapiens, Enrichr library LINCS L1000 Chem Pert Consensus Sigs

Set type: genes differentially expressed after treatment with a drug or compound
Resource: https://maayanlab.cloud/sigcom-lincs/#/Download

Up-regulated or higher (246):
A2M, ABCA6, ABHD10, ACTG2, AGT, AKAP12, ALDH1A2, ALDOA, ALDOC, AMD1, ANG, ANGPTL4, ANP32E, ANPEP, APOA1, APOB, AQP3, ARHGDIB, ASF1B, ASPM, ATAD2, AURKB, AZGP1, BARD1, BBOX1,
BCHE, BIRC5, BNIP3, CA2, CALML3, CALML5, CCL2, CCNA2, CCNB2, CCNE2, CCNF, CD1B, CD1E, CD200, CD40, CD74, CD93, CD99, CDC20, CDC42, CDC45, CDCA3, CDCA4, CENPE, CENPF,
CENPN, CENPU, CEP55, CETN2, CFI, CHCHD2, CHEK1, CHEK2, CIAO3, CKS1B, COMMD10, COPS4, COPS7A, COXFA4L2, CPQ, CRYAB, CSRP1, CSRP2, CSTA, CTNNAL1, CTSH, CXCL14, CYB5A, DCXR, DEFB1,
DHRS2, DIPK1A, DLGAP5, DNAJC22, DNTT, DPYD, DRC9, DYRK3, EFEMP1, ENO1, ENO2, ENPEP, ENPP2, ESM1, EXO1, FABP6, FABP7, FASTKD3, FBL, FERMT2, FGL2, FHL1, FOXM1, GALNT6, GATM,
GDI2, GINS1, GLIPR1, GPR65, GPX3, HAT1, HHEX, HLA-DRA, HLF, HMGB2, HMGN2, HNMT, HOPX, HPD, HSD11B1, HYAL1, IFI16, IFT52, IGFBP2, IGFBP5, IL13RA2, IMPA2, IQGAP2, ITGAE, KCTD12,
KIF18B, KIF20A, KMO, LAMA4, LIMCH1, LMNB1, LPAR6, LSM2, LSM3, LSM5, LTF, LY6D, LYZ, MAGEA12, MAGEB2, MAL, MAOB, MCM10, MCM2, MFNG, MGP, MKI67, MOCS2, MSRB1, MTTP,
NCAPH, NEIL3, NES, NFIB, NMB, NREP, NRP1, NSL1, NSMCE4A, NUSAP1, NXT2, OIP5, P2RY14, PAICS, PALMD, PARP2, PCOLCE2, PDSS1, PFKP, PGAM1, PHB2, PIH1D1, PITX1, PLCB1, PLK1,
PLN, PLOD2, PMM2, PMP22, POLE2, POLR3K, POP4, PPP1R3C, PPP2R3A, PPP2R3C, PRDX3, PRPF19, PSMD10, PSRC1, RAB33A, RCAN2, RCBTB2, RFC2, RFWD3, RGS5, RNASEH2A, RPS5, RUFY3, SACS, SCGB1D2,
SCGB2A2, SCML1, SCN3A, SCRG1, SDC2, SELENOW, SEPHS1, SERPINA3, SERPIND1, SETMAR, SHCBP1, SHTN1, SINHCAF, SIVA1, SLC17A3, SLC27A3, SLC6A8, SNRNP25, SOBP, SORBS1, SPARC, SPARCL1, SPC25, SPP1, SRSF6,
SSBP2, SUB1, SYNM, TBC1D31, TCF7L2, TF, TFPI, THBD, TMEM45A, TMSB15A, TMT1A, TNFSF10, TNS1, TPM4, TPX2, TRMT5, UGT2A3, USP18, WDR76, YWHAE, ZNF274

Down-regulated or lower (242):
NID2, PHGDH, ABCC3, GM2A, CD55, ATP8A1, GADD45A, BASP1, HEPH, CEACAM6, NPAS2, PLS3, TPP1, HDLBP, TPBG, RGS1, MET, UPK1A, FBLN1, SLC67A1, ACO2, HERPUD1, LRRC15, TAP1, ECM1,
NR4A2, TRAPPC6A, QPCT, TTC39A, SLC30A1, TNFAIP2, CEACAM5, TLE1, LCN2, TMEM259, RARRES1, SPINK1, ASS1, SEMA3C, ASAH1, AGR2, SYT1, TOB2, TSC22D1, RC3H2, ID1, MGAT4B, HTRA1, SLC35D1, ADGRE5,
FXYD3, CTSA, WIPI1, KRT20, BEX1, RNF103, STK25, CEBPB, GAS6, SLC38A1, NUPR1, AREG, MYO6, PTK2B, CCDC92, ESRP1, RAB11FIP1, IRS1, ATP10B, MBTPS1, PLXNC1, TST, TRIM22, POU2AF1, SNAP25,
SLPI, TMEM158, CDKN1A, PLXNB1, BIK, TOB1, LAMB1, MRC2, CYBA, TFF3, COLEC12, AP3D1, TNS3, COMP, ERMP1, DSP, BTG1, NMRK1, DUSP5, TNFRSF10B, DDIT4, EHD3, CLK4, PELI1, CLIC5,
AKR1C2, CTSV, CEMIP, TXNRD1, ZMAT3, ITGB4, SLC7A5, PIEZO1, CDC42EP3, SATB2, MAP7, VAMP1, NUP58, SAT1, IFRD1, ZMYND8, SEMA3B, CDH17, LXN, CXCL13, SPATA20, SNCA, GAPDH, NFKBIA, DNAJB14,
PPM1B, SLC2A6, ASNS, CTH, ANKRD27, CHI3L1, TPCN1, PRKCZ, PLXNB2, COL5A2, TRIB3, SCUBE2, SERPINE2, SLC3A2, SLC7A1, SPOCK2, MKNK2, ASXL2, CDH1, NXN, YPEL5, ST6GALNAC2, DOCK9, ABHD4, TALDO1,
LRP8, TNNC1, PABPC4, RABAC1, SLC7A11, CTSD, MAP1LC3B, IRS2, SPINT1, FTH1, SLC26A2, RHBDF2, JUP, PPFIA1, LPIN1, SFRP4, ITPR3, OGT, MLPH, JMJD1C, PHACTR2, PTCH1, S100P, LEF1, INHBA,
DYNC1LI2, ATP2A2, NBPF10, SEL1L3, ATP1B3, PLPP2, ADIRF, CDH11, UPK3B, LPCAT4, TSC22D3, TP53I3, SEMA5A, STC2, EPS8L2, OLFM1, EDN1, SLC16A6, HTATIP2, CHAC1, PLAU, SQSTM1, CCNG2, SLC20A1, AMIGO2,
ZNF331, AUTS2, IER5, CAPN1, TRIP6, IDO1, XYLT1, C2CD2, PERP, CTSK, SNAI2, ERBB2, SIK1, MUC16, MID1, NAMPT, CAMKK2, SSH3, ATP2B1, TSPO, CXADR, ENTPD4, CD38, ADARB1, DDIT3,
CRISP3, KLF5, MICAL2, SWAP70, SLC39A8, TAC1, ABCG1, SH3YL1, ATP5IF1, PIEZO2, ABCC4, STK38, CYB5R1, P4HTM, EPCAM, PSAT1, STK26
